Organism: Mus musculus
Source: Enrichr library TF Perturbations Followed by Expression
Set type: genes differentially expressed after knockdown, knockout, mutation or overexpression of the named gene
Resource: http://www.ncbi.nlm.nih.gov/geo/

Up-regulated or higher (209):
Dmpk, Rhobtb3, Paip1, Tnk1, Prickle2, Irag2, Klf6, Dok2, Gfer, Stab1, Cgnl1, Nfyb, Tcea3, Zic3, Fstl1, Ap1m2, Trim36, Itpripl1, Nav1, Dapk1, Pitx2, Tmem263, Mia, SAA3P, Tmem132a,
Asb13, Tshz3, Lrig3, Pak1, Glo1, Ogfrl1, Zfhx3, Nodal, Mcee, Wdr93, Gng2, TSPY26P, Folr1, Selenoi, F2rl1, Fam111a, Cdh4, URAHP, Fbxo27, Chst8, Otx2, Lpar6, Plin3, Etv2, H1f2,
Pter, Cxcl12, H2ax, Tcfl5, Cdr2, Agpat4, Grsf1, Aire, Zfpm2, L1td1, Prkacb, Ank1, Rlim, St6gal1, Ghr, Sox11, Khdrbs1, Klf7, Fscn1, Epha2, Txndc5, Lefty2, Bend3, Ctps2, Wnt5b,
Akr1b10, Adgra3, Eva1c, Gpx8, Col4a1, Chst2, Sri, Mmp14, Enox1, Mta3, Shcbp1, Slc1a3, Bag3, Armcx2, Robo4, Lurap1l, Samd9l, Rcan3, Dhrsx, Hs2st1, Ppp1r9a, Anxa3, Naprt, Ctsz, Gng10,
Gpr83, Sh3glb1, Tceal8, Mnd1, Niban2, Leng9, Fah, Paox, Anxa2, Lmo4, Itpr1, Chrna9, Echdc2, Serpine2, Hsd17b11, Ahi1, Itm2a, Rftn1, Nenf, Gpc1, Baiap2l1, Bmp4, Scn3a, Pycr2, Cd276,
Snx24, Ldha, Pex2, Myo6, Egr1, Nlrc4, Tspan17, Cdc42ep3, Ak4, Pmaip1, Arhgef3, Lpar4, Hmgxb4, Sbk1, Marcks, Amotl1, Dcun1d4, Rnase4, Bst2, Bcl10, Pomgnt2, Rassf3, Prmt2, Rerg, Sh3bgrl,
Esrp1, Kcnk6, Ppp2r3c, Cdkn3, Chd9, Satb1, Selenof, Pi4k2b, Adam23, Lrrfip1, Ptp4a3, Dnmt3l, Exoc3l, Lxn, Rbp1, Prcp, Mylpf, Oat, Tfap2a, Gnas, Lefty1, Pdk1, Timm21, Zp3, Pdcl,
Ercc5, Bex2, Rsph4a, Map10, Pdpn, Mdk, Utf1, Setbp1, Lsr, Krtcap3, Hs6st2, Wnt8a, Atxn1l, Dcbld1, Cfp, Thy1, Sccpdh, Tagln3, Rbbp7, Emp3, Mgst3, Nt5dc2, Eras, Col9a3, Ptgis,
Nin, Nt5e, Ndn, Gja1, Gprc5a, Dnmt3b, Cldn6, Meis2, Rcn3

Down-regulated or lower (319):
Fbxl12 Vat1 Wfdc2 T Fkbp6 Litaf Ccl25 Hspb8 Gpt2 Mras Mapt Insl3 Lpl Slc68a1 Uap1l1 Dpysl2 Pepf Ttc3 Gse1 Card10 Tspan14 Serping1 Snta1 Fam107b Dnajc5g
Sp6 Slc12a8 Pim3 Fgf17 Accsl Wdr45 Tspan32 Capn1 Slc25a33 Klf5 Mlxipl Lgals1 Arl3 Slc6a8 Notum Bahcc1 Nkx6-2 S100a6 Gpx4 Il34 Uchl1 Erich5 Rhbdf1 Akap1 Ppp1r13b
Dnd1 Zdhhc8 Gbx2 Slc29a3 Pcp4l1 Gpat2 Cdhr1 Niban1 Axin2 Dmtn Krt17 Slc11a1 Gm2a Vwf Plcg2 Trim43c Ctsb Gad1 Serpinf1 Adi1 Atp5mc2 Dbp Dppa3 Gpat3 Jam2
Tfap2c Sult6b1 Fcgrt Aldh3a2 Pdxk Gldc Tsks Klk8 Nedd4l Fez1 Ccnd3 Atp1b1 Pla2g1b Rnf208 Smim8 Slit2 Aqp3 Rab1a Gcat Tff2 Fmr1nb Spint1 Fgfrl1 Cd3d Sstr5
Dclk3 Hexa Ier5l Smim14 Pdk4 N4bp2 Mgrn1 Arrb2 Slc30a2 Mthfd2 Psat1 C2cd4a Dusp1 Fetub En2 Ubd Acsl6 Aard Aldh2 Tgfbi Trmt10a S100a13 Vamp7 Ak7 Gli2
Ttc7b Ahnak Susd2 Gsto1 Taf15 Bcam Tspo S100a1 Tuft1 Gclm Cdkn2a Ubap1l Chmp4c Zmat5 Cenpm Peg3 Adck5 Syngr1 Fblim1 Fbxo6 Cox7a1 Llgl1 Jaml Lgmn Trmt10c
Cstb Tcl1 Agrp Sp5 Mbd2 Cd3e Hmces Fabp3 Adss1 Pdp2 Nherf2 Prkcz Tmem200b Dclk2 Olig1 Shmt1 Klhl15 Adam32 Pdlim4 Prxl2a Stat3 Gss Zxda Usp26 Gsc
Socs2 Smad3 Crtap Elavl2 Ass1 Ush1c Sptbn2 Cpsf4l Nppb Sfxn2 Fxyd6 CKMT1A Aqp9 Liph Csrnp1 Vegfa Ifi35 Prdm14 Itpkc Adprh Ly75 Sipa1l1 Pde1b Bace1 Fhl1
Tob1 Nckap1l Upp1 Tnni1 Trib3 Chchd10 Asb8 Kank1 Auh Smtnl2 C2 Tex14 Apom Ralbp1 Csnk1e Id2 Snai3 Trnp1 Mycl Pmel Was Efs Rab11fip5 Lama1 Ifi27
Frmd6 Nupr1 Fastkd3 ADH1A Bahd1 Tek Sun2 Psmb5 Ppp1r14d Get1 Prpsap1 Slc4a8 Ddah2 Fam117b Camta1 Pnpla2 Htra1 Pdxp Tgm1 Stard8 Rapsn Gpnmb Igfbp5 Ly6g6e Heph
Cxadr Gpx2 Kit Chac1 Whamm Acss1 Hap1 Smarcd3 Klk1 Zeb1 Glrx Rragb Ctdsp2 Arl11 Cltb Tpd52l1 Fnbp1l Dnaaf3 Pcolce Arhgap44 Emp1 Rapgefl1 Reep1 FAM183BP Slc39a4
Aldoc Schip1 Krt7 Slc22a17 Osm Pgc Itpka Pigx Dazl Tmem68 Bckdhb Hccs Rec114 Eeig1 Icam1 Tmprss5 Renbp Ube3d Rmnd5b Bcl3 Ube2o Msc Alox12 Nr2c2ap Zscan5b
Gfpt2 Ostf1 Slco2b1 Tomm40l Gid4 Neat1 Calb2 Nup210 Slc30a3 Krt8 Slc1a1 Ppp1r1a Mme Tfcp2l1 Rgcc Cd3g Fbln1 Ly6e Gpx6

Gene set: PRDM14 KO MOUSE GSE45507 CREEDSID GENE 3106
Study: GSE45507
